Organism: Homo sapiens
Source: CM4AI KOLF21J CRISPRi Gene Perturbation Atlas, Harmonizome

Up-regulated genes (257):
ABCB1, ACP1, ACVRL1, ADAM7, ADGRG7, ADORA2A, ADORA3, AGBL4, AKR1C2, ALAS2, ANKRD62, ANO3, ANXA8, ARHGEF10, ARRDC2, ARV1, ATXN3, AVP, AWAT2, AZGP1, B4GALNT2, BEND7, BLNK, BLOC1S5, BMP2,
BPIFB1, BTK, C1orf21, C1QTNF1, C1QTNF9B, C5orf46, C7orf57, CAPS, CAPSL, CARD14, CARD18, CATSPER1, CBLIF, CCDC138, CCDC17, CCR9, CD164L2, CEACAM20, CELA3A, CEP295NL, CGA, CGB2, CHI3L2, CHRFAM7A, CLCNKB,
CLDN20, CLDN9, CLEC2B, CLIP4, CNGB1, CNTF, COL15A1, COL17A1, COPS2, CRYAA, CTAGE9, CTSZ, CUL2, CYP3A4, CYP4F12, DICER1, DLK2, DLL4, DMRT3, DNAAF6, DNAI7, EDAR, EIF2S1, EIF2S3B, ELAC2,
ELFN2, ENY2, EPN3, ERCC8, ERVV-2, ETV7, EVL, FAM161A, FAM186B, FAM216B, FAM241A, FARP1, FARS2, FAS, FCAR, FCER2, FCGR3A, FGF9, FLI1, FMO2, FMR1NB, FOLR1, FOXC2, FOXF2, G6PC2,
GALNT9, GALR2, GCAT, GCM2, GCNT3, GDF6, GFPT2, GHR, GIT2, GLIS1, GNAO1, GPR22, GPR26, GPR31, GRXCR2, GUCD1, GYPB, HDAC1, HEXIM1, HHEX, HLA-DQA1, IL17F, IL6ST, INSIG2, ITIH3,
JAML, KCNK9, KLLN, KLRK1, KRT40, LBR, LCN10, LINGO1, LMX1B, LPO, LRCOL1, LRRC32, LTB, LTBP3, LTF, LY6S, LYZL6, MAD2L1, MAN2B2, MCCD1, MEIOSIN, MEIS2, MICALL2, MILR1, MORN5,
MPIG6B, MS4A15, MTHFD2, MUC1, MYO16, NCBP1, NELFCD, NIM1K, NMUR2, NPRL2, NXPH4, OLIG3, OR10A2, OR4M2, OR56A1, OR6B1, ORC1, OTOF, P2RX6, P3H3, PABPC1L2A, PAG1, PARP10, PBOV1, PCDH12,
PCDHGA1, PCDHGB3, PDIA2, PECAM1, PFN4, PHTF1, PLEKHN1, POTEF, PRB3, PRCD, PRDM7, PRR22, PRR29, PRSS21, PTPRD, RAB7B, RASSF10, RCC1L, RERGL, RIPOR2, RNF41, ROPN1L, RP1, RSPH14, RSPH6A,
S100A3, SCART1, SCRN1, SDC3, SERPINB8, SGO2, SKOR2, SLC10A6, SLC17A6, SLC39A12, SLC7A4, SPAM1, SPATA3, SPDEF, SPRR2A, SS18L1, SSC5D, SULT2A1, SYNGR4, TAC4, TARM1, TBC1D3B, TBX21, TCF23, THTPA,
TMEM207, TMEM217, TMEM255A, TMEM271, TMEM275, TNKS, TP53AIP1, TRH, TRIM50, TRIM69, TRIM77, TRPV5, TSLP, TTLL7, TYROBP, UBA7, UBE2U, UMOD, USO1, USP17L2, VWA7, WNT11, ZAR1, ZAR1L, ZCCHC12,
ZFP57, ZMYND15, ZNF541, ZNF831, ZNF850, ZPBP, ZXDA

Silenced gene: MTR
